AA-17-RC87_0.1uM
Homo sapiens, Harmonizome dataset NIBR DRUG-seq U2OS MoA Box Gene Expression Profiles

Dose=0.1uM, n-[2-(n,n-Dimethylamino)methyl-6-tetralinyl]-(4'-methoxybiphenyl-4-yl)carboxamide, MCHR1 antagonist targeting MCHR1 (Novartis, 9844702)

Link: https://pubchem.ncbi.nlm.nih.gov/compound/9844702
Set type: drug perturbation
Association: gene-drug perturbation associations by differential expression of gene following drug perturbation
Measurement: gene expression by RNA-seq

Increased expression (37):
- APRT (adenine phosphoribosyltransferase)
- RPL18A (ribosomal protein L18a)
- RPS16 (ribosomal protein S16)
- RPL37 (ribosomal protein L37)
- MYL2 (myosin light chain 2)
- ANAPC11 (anaphase promoting complex subunit 11)
- RPL36A-HNRNPH2 (RPL36A-HNRNPH2 readthrough)
- RPS18 (ribosomal protein S18)
- RPS2 (ribosomal protein S2)
- NME1-NME2 (NME1-NME2 readthrough)
- RPL37A (ribosomal protein L37a)
- PPIC (peptidylprolyl isomerase C)
- MRPL52 (mitochondrial ribosomal protein L52)
- RPS19 (ribosomal protein S19)
- C5orf46 (chromosome 5 open reading frame 46)
- ROMO1 (reactive oxygen species modulator 1)
- MYL6 (myosin light chain 6)
- ZNF90 (zinc finger protein 90)
- SNU13 (small nuclear ribonucleoprotein 13)
- ATOX1 (antioxidant 1 copper chaperone)
- EIF5AL1 (eukaryotic translation initiation factor 5A like 1)
- S100A2 (S100 calcium binding protein A2)
- RPS7 (ribosomal protein S7)
- MFGE8 (milk fat globule EGF and factor V/VIII domain containing)
- RPS28 (ribosomal protein S28)
- TLCD1 (TLC domain containing 1)
- GNG5 (G protein subunit gamma 5)
- RPP21 (ribonuclease P subunit p21)
- SNX8 (sorting nexin 8)
- PSMB3 (proteasome 20S subunit beta 3)
- BLVRB (biliverdin reductase B)
- FAU (FAU ubiquitin like and ribosomal protein S30 fusion)
- KRT81 (keratin 81)
- NDUFV3 (NADH:ubiquinone oxidoreductase subunit V3)
- RPLP2 (ribosomal protein lateral stalk subunit P2)
- COX8A (cytochrome c oxidase subunit 8A)
- SCARA5 (scavenger receptor class A member 5)

Decreased expression (12):
- TMEM14B (transmembrane protein 14B)
- COX17 (cytochrome c oxidase copper chaperone COX17)
- POLR1A (RNA polymerase I subunit A)
- GTF3C3 (general transcription factor IIIC subunit 3)
- COX7A2 (cytochrome c oxidase subunit 7A2)
- DHRS2 (dehydrogenase/reductase 2)
- CYSTM1 (cysteine rich transmembrane module containing 1)
- APEX1 (apurinic/apyrimidinic endodeoxyribonuclease 1)
- OXSR1 (oxidative stress responsive kinase 1)
- TLCD3A (TLC domain containing 3A)
- ZMPSTE24 (zinc metallopeptidase STE24)
- ACTG1 (actin gamma 1)
